Gene list: NDUFA4L2
Species: Homo sapiens
Database: Harmonizome dataset LINCS L1000 CMAP CRISPR Knockout Consensus Signatures
Description: NADH dehydrogenase (ubiquinone) 1 alpha subcomplex, 4-like 2.  (NCBI Entrez Gene Database, 56901)
Link: https://ncbi.nlm.nih.gov/gene/56901
Set type: gene perturbation
Association: gene-gene associations by differential expression of gene A following perturbation of gene B
Measurement: gene expression by L1000 assay

Increased expression (250):
CA2, CHP1, MEF2C, PROM1, EEF1A2, CRK, FABP7, XIC, MYBPC1, MB, BLTP2, MAP7, LMO2, NR2F2, YBX3, PDLIM3, KHDRBS3, SGK1, TTN, CCP110, SERPINE2, CRIP2, NFKBIE, PLK1, NNMT,
LGALS1, BAALC, PITX1, HOXC6, CD200, RB1, ACTA1, STOM, DNAJA3, CLDN8, KLF4, RARRES1, FBXW7, PLA2G2A, GSN, CENPE, TPD52, KLHL41, PLTP, SLN, RUNX1, ALDH1A3, MYL1, CCN2, UBXN7,
GAS1, TUBA1A, IMPDH2, CASP7, ACTN2, LAPTM5, PUF60, ENPP2, CKM, CAMK2N1, SLC2A5, CLCA4, GUCY1A1, TMSB15A, UBE2G2, MARCHF3, GUSBP3, CD93, NDRG2, PXDN, ADAM28, RGS5, RTN2, FAR2, FHL1,
GNAS, MYL2, DPYSL3, PLIN3, APOD, MTUS1, DEPP1, H1-2, TNNT1, NPTX2, UBE2S, PRMT5, CALML3, ADAM15, SAV1, SERPINB4, SPAG6, ABCA8, TCP1, TNNI1, SPP1, ADORA2B, AKAP12, SDC2, HAUS4,
GAL, TUBB6, CSRP3, PCLAF, CLDN7, CARHSP1, RRAD, S100A7, UGT2B17, FSCN1, TMEM176B, EIF5, MYOT, MCAM, ADAMTS5, EDN3, SWAP70, SPARCL1, KLF6, EDNRB, TYMS, NES, ADH1C, SERPINB3, CALML5,
ITM2A, TMEM45A, HEY1, CIAO3, FADS3, H2AX, RAD23B, OXCT1, U2AF1, BFAR, THBS2, PDE4B, CLEC2B, NEAT1, MCM4, CNN3, LMNB2, KIF14, TNNC1, TFAP2C, SASH1, TMEM176A, FSTL1, CD36, SLC9D1,
DHCR24, SFTPC, LMNB1, DHRS7, HS3ST1, TNNC2, FOXG1, E2F8, PRKDC, MOXD1, MELK, EEF1D, TSPAN12, TNIK, MRPL19, MSL1, MBOAT7, FKBP5, MEX3D, TCF4, NIP7, NDC1, CDKN2C, GTF2H2B, ZMAT3,
SET, NRN1, CHI3L2, CXCL12, FAM30A, MFAP2, SATB2, SACS, BLNK, GDE1, MPO, SERPINF1, CYFIP1, EIF3I, GABRP, GUCY2C, OXA1L, USP13, REV3L, FUT3, CELF2, SPON1, LGALS13, TNC, FOXN3,
PIGR, RETREG1, ITGA6, TRAF3IP2, TPM3, MTERF3, TUFM, DNAJA1, GOLM1, F2R, EFHD1, MAPRE2, PDGFD, SPRY2, RUFY3, GATM, TSPAN3, BIN1, EFNA5, PCNA, GANAB, CCNG2, FRZB, SHOX2, QRSL1,
CD14, CHEK2, FPGS, ADH1B, CTNNA1, ZDHHC13, MRPS27, MALL, CHSY1, BEX4, COL15A1, EHHADH, TNFSF10, MYOZ1, TCAP, COX6A2, RNASE1, A2M, GPM6A, ERG, DZANK1, SERPINB5, SERHL2, RAB11FIP1, DDX11

Decreased expression (249):
PCP4, PDGFC, RPS4Y1, SEMA3C, KYNU, AKR1C2, CYP1B1, DIPK1A, KRT19, S100P, POLR2D, STK26, SPOCK2, IL7R, ALDH2, AMIGO2, TBX2, TNS3, SNAP25, LGALS3, SPINK1, ADI1, AUTS2, COL11A1, STC2,
CFB, OAS1, KDM5A, LYPD1, S100A11, LEF1, CDH1, PENK, PEG10, WT1, TNFRSF25, FIS1, FBLN1, EIF1AY, AKR1C1, MICAL2, MET, ASNS, ASS1, AKR1C3, FBN2, SV2C, IKBKE, APOH, TM4SF1,
MEIS1, NTS, DNAJC12, KDM5D, LTBP1, HSPA1A, CCL20, FOLR1, PIR, ACOT9, COL4A5, FBXO21, TBL2, EGFL6, LGR5, IFI44L, PRKCZ, ATP5MF, YPEL5, SMS, SERINC5, PERP, OAS2, KRT18, KCNAB2,
NACC2, ID1, DSP, MAD1L1, CD9, RAB6A, ROBO1, TLCD3A, RASGRP1, EML3, GPX2, CYFIP2, SERPINA1, CALB1, ISG15, GNG11, IFI6, CLEC7A, SFRP4, FBP1, APOB, QPCT, CCDC92, CREM, SLC14A1,
IRS1, MNAT1, GALNT1, SCG5, OFD1, PGGHG, ABCC3, ALB, PRKCI, PRDX2, NRIP3, AHSG, GLIPR1, S100A6, HAS2, MINK1, SAT1, ZNF331, NID2, EDNRA, FTH1, IL17RB, ELF4, COL4A6, RRBP1,
MAGED1, FLRT3, NEFH, BEX1, GPRC5A, TMT1A, LGR4, PJA1, CD2, MLPH, PLXNB2, DMXL2, APOA2, XK, HMGN3, NPM3, SLC2A1, F5, CUX1, APOBEC3A, PLOD2, NMNAT2, MAOA, SLC25A14, TIMP4,
BTG2, HNMT, JAG1, KAT2B, CERK, MID1, ZNHIT1, ST6GALNAC2, HEPH, ESR1, PLBD1, PPP1R3C, FZD10, SLC7A7, NAP1L3, DHRS2, EFNB2, CTSZ, MATN2, LSP1, RNF128, MRPS16, CD4, HLA-DMA, KDM6B,
KDELR3, KCNJ16, LY6G6D, NDP, C11orf24, ITGAV, NRIP1, CD3E, MDK, SULT1C2, DPM3, TAX1BP3, EPHX1, CD320, TESC, ALDH5A1, SERP1, ASAP2, FOLR3, NMRK1, EOLA1, SMARCA1, PDXK, NQO1, CACNA1D,
DLX5, BCAS3, KRT17, PPBP, C5, HLA-DQA1, POP5, ALOX5, S100A12, TMEM106B, GNLY, PIN1, APOBEC3B, FPR1, SMG7, CD46, TRIB1, TMEM255A, AGR2, ORM1, MEIS2, ATP2B1, EPCAM, PLPP3, CEACAM6,
LDOC1, SLC30A1, LTA4H, CYP4B1, DDX3Y, QPRT, CNPY3, GCH1, STAG2, AQP9, PHLDA1, CPM, COL7A1, CLC, CRISPLD2, EOLA2, MECOM, TGFBI, IGFBP1, IL2RG, ITIH2, TES, SLC47A1, RGS4
